Set: CPC020 HT29 6H-bumetanide-10.0
Species: Homo sapiens
Database: Enrichr library LINCS L1000 Chem Pert
Set type: genes differentially expressed after treatment with a drug or compound
Resource: https://clue.io/

Up-regulated or higher (5):
- XBP1 (X-box binding protein 1)
- UBR7 (ubiquitin protein ligase E3 component n-recognin 7)
- ITIH4 (inter-alpha-trypsin inhibitor heavy chain 4)
- ITCH (itchy E3 ubiquitin protein ligase)
- GNAT1 (G protein subunit alpha transducin 1)

Down-regulated or lower (5):
CCDC33 CCL18 CCL5 FAM184A PGRMC1
